Organism: Homo sapiens
Source: Harmonizome dataset CMAP Signatures of Differentially Expressed Genes for Small Molecules
Set type: small molecule perturbation
Association: gene-small molecule associations by differential expression of gene following small molecule perturbation
Measurement: gene expression by microarray

Increased expression (99):
CHML, MYL5, ZNF350, CDK3, USP48, TPM1, TSC22D4, ZFYVE9, MFAP3, NXPH4, NF1, CD82, RPL10, ARNT, HOXC8, GRB10, CFLAR, ZNF324, MATK, GAMT, TMEFF1, CCS, VPS13B, ATXN2L, DMTN,
FH, SNTA1, MTA1, GPR137, TBC1D2, EGFL7, KLRG1, CEACAM4, PDLIM7, NR4A1, GID4, FBXO31, C19orf73, TRAK1, SH2B1, DRC9, ITFG2, NUP62CL, SPG21, ROM1, DUSP10, ITSN1, FLOT1, ZFPL1, GOSR2,
MAP3K8, RAD54L2, GAS2, MADD, RANBP3, SGCG, KDM8, BAZ2A, VGLL4, PGAM2, ALDH3B1, MUL1, PLCD1, SLC48A1, ING1, SLC7A11, CLCN7, ITGA3, SMC1A, UBQLN4, FOSL2, MYO10, EXD3, SEC24A, CTNS,
PIGQ, HEXIM1, TP53I11, LMF1, DHX34, CPE, DGAT1, ODF2, KRT15, MBTPS2, ARHGAP26, SIRT3, TNRC6B, CNOT4, MARK4, PSEN2, TRPV6, COL5A1, MED15, SNAPC5, CDON, TADA2A, SOCS6, KMT2A

Decreased expression (97):
RNF121, DNAL4, PLCXD1, NPIPB15, DGCR11, EEF2KMT, SLC38A10, SAV1, ALOX12P2, APOO, ZNF205, ZNF33B, ASB9, GUSBP3, SLC4A2, KLHL36, BCL11B, FLCN, HSD17B1, TUT1, MTCL1, RAMP1, STEEP1, ACAD10, IPO8,
CYP2J2, NDRG1, VAV1, PLXNA3, NRSN2, DDX54, MED9, INPP5E, FOCAD, IL4R, MFSD11, DCP1A, C14orf132, FER, PIK3R2, CLCN5, PHACTR4, TRAPPC14, VASH1, SUV39H1, MCUB, INF2, LOC202181, MT1H, TNKS2,
MPP3, OR7E156P, FLJ22184, CEP72, CDK20, RAB11FIP5, SPIDR, PEX26, ZNF248, CLCN2, CDKL3, CLASP1, HOOK1, RAB3A, ERO1A, SLC25A23, RAB5B, HIRA, IL17RB, DEAF1, QSER1, LOC100272216, RRP9, KIF16B, HOXC10,
EVPL, BATF, LRRC61, DACH1, TRIM52, ZCWPW1, TWF2, XYLT2, ATP8B1, TEDC2, ZNF813, LIN7A, SNAI2, ELOVL4, CUL9, DOCK1, DBR1, RBM42, TMEM120B, LHPP, FLRT3, KCNN4

Gene list: meticrane-1671
